Organism: Homo sapiens
Source: Harmonizome dataset NIBR DRUG-seq U2OS MoA Box Gene Expression Profiles
Set type: drug perturbation
Association: gene-drug perturbation associations by differential expression of gene following drug perturbation
Measurement: gene expression by RNA-seq

Increased expression (35):
RPL13A, RPL18A, C19orf33, CST3, RPL37A, MDK, C12orf57, BLOC1S1, RPL28, MZT2B, RPS5, PPDPF, RPL15, MRPL13, RPS27, POLD4, PHPT1, RPS18, NUPR1, NENF, RPS15, NDUFB7, RPL35, RPL18, TIMP1,
SERF2, VPS28, ECI1, FAU, NF2, DDAH2, RPS3, MYL2, MZT2A, RPL36

Decreased expression (15):
JPT1 HSP90AB1 DNAJC5 RAN CLIP4 ATG3 TPI1 RRP15 CCT4 HTATSF1 TBC1D4 CCDC90B TSC22D2 TGM2 HSPA1A

Gene list: BD-70-EK54_10uM
Dose=10uM (Novartis)
